Organism: Homo sapiens
Source: CM4AI KOLF21J CRISPRi Gene Perturbation Atlas, Harmonizome

Up-regulated genes (224):
PIRT, RPS7, GNGT2, LRRC9, SOCS2, ADAM8, OR7A17, IQCJ, BIN3, TMEM140, ADCY2, PNPLA2, TMEM212, STK32A, FIGNL2, BPIFB1, SERPINB4, JPH4, ADCY4, NAT1, STK40, NPSR1, HES2, HTR4, RASL10A,
ACTC1, TM4SF1, IL40, TP53TG5, CD68, TBX6, POPDC2, LIX1, THRSP, RPA1, SLC25A31, PTH2, BRWD3, LGI1, HTR1E, TAMALIN, KLHL33, ZNF558, ZNF443, NOXO1, CER1, BCL2L15, NKX2-2, SDSL, DHRS2,
ELAVL4, IL22RA1, VHLL, NTMT1, ADRB1, ADAMTSL5, ALDH3A1, UTP15, MAEL, SSC5D, MYH6, SLC2A7, HLA-DPA1, ZSCAN1, SLC22A14, GSC, DLX3, CSAG3, TTC34, IFI16, TIMP1, TBX1, IGFL3, PRH2, GATA1,
PRRT4, ZMYND12, PRRC2A, TP53AIP1, TTLL10, NOD1, AKR1C2, F13A1, PAX5, GRM7, SLC22A10, CDH19, CDSN, RPL28, ROCK1, LGALS2, SH3BGR, PRSS21, DIPK1C, C12orf57, CBLIF, KIF23, SARNP, BLNK, LPCAT4,
MAGEA11, PNPLA1, CLDN5, OTC, PLSCR3, MIGA2, INPP1, CRKL, ATP6V1G3, TMEM176A, AOC3, CSNK2A3, ZBED5, KRTDAP, MFNG, TMEM217, RBBP4, GDF10, TRADD, TBX4, ABCG8, THOC3, BHLHE40, GOLGA8T, CD274,
KCNJ15, LOC107986837, RRM2, LPIN1, NKX6-2, FGF6, OCM, PRRT1B, INPP5J, NKX1-2, NPNT, BHMT2, DNAH12, PDK4, CCDC107, LTB4R2, SUMF2, GAK, IRF2, CHRD, CDH22, SPINK1, MZB1, ERN2, ACYP2,
EPO, TAF12, GJA3, OGFRL1, RUMY3, ACE2, ARPC4, MYOCOS, APPBP2, EIF2S2, SPRN, CYP2C18, TGM4, ACSBG2, LIPK, SPDYE9, AARD, LRRIQ3, HLA-G, IFT70A, MST1, RORC, DRD4, LY6S, DOK7,
AQP4, MUCL1, ABCA9, FAM162A, OSTN, LANCL3, COL11A2, CGAS, TMEM235, H2BC3, GALR3, COXFA4L2, CD34, METTL15, PLGLB1, C20orf144, NHERF4, PON2, CCDC63, SPATA33, LRRC46, GPR139, MYO1G, SOCS5, CCDC33,
HIGD1B, PSTPIP1, C1QL1, ACVRL1, ECM1, RSPH6A, GPR149, ANKRD33, HBA1, ADAD2, FGF22, L3MBTL4, ELSPBP1, NAPSA, E4F1, SPTA1, USP26, KLHL1, OOSP3, ODAD1, LOC124902436, BCKDHA, PCDHB14, CAGE1

Silenced gene: LYRM4
